# DAP

Organism: Homo sapiens
Source: Harmonizome dataset LINCS L1000 CMAP CRISPR Knockout Consensus Signatures
Set type: gene perturbation
Association: gene-gene associations by differential expression of gene A following perturbation of gene B
Measurement: gene expression by L1000 assay

death-associated protein. This gene encodes a basic, proline-rich, 15-kD protein. The protein acts as a positive mediator of programmed cell death that is induced by interferon-gamma. Alternatively spliced transcript variants encoding distinct isoforms have been found for this gene. [provided by RefSeq, May 2014] (NCBI Entrez Gene Database, 1611)

Increased expression (250):
CDCA4, LRRC17, RPS4Y1, POLE2, PRDX2, AK4, ARID4A, PTN, FGFR3, GATA3, CTSH, SSBP2, LMO2, KIF20A, DMAC2L, MSMO1, MAFB, KCTD12, FABP1, NXT2, GPC3, BHLHE41, MYBPC1, CHST2, GLUL,
CDC42, UBE2E3, CASP2, EGR2, EIF5, SPON1, HMGB3, HAT1, MECOM, SLC37A4, MRPS30, CCNF, DCXR, SELENOP, COL1A2, ECI2, RBBP8, MED28, TIMM9, TRMT5, BIRC5, RPA3, PRKD3, GSTT1, SPINK1,
XK, RBM3, LGALS3, HSDL2, ASRGL1, EIF1AY, PRPF4, ACAT2, DOK5, MPZL2, MATN2, RPIA, CFI, POSTN, FBXO5, SORD, SPARC, SUV39H1, SPC25, RFC3, FUCA1, TMT1A, RESF1, CHEK2, CCNB2,
ST6GALNAC2, ASF1B, OGFOD3, MRPL17, PAK1IP1, DCPH1, PLK1, COL3A1, HSD17B2, KCNE4, IFITM1, SPRED2, COL4A3, ZNF443, ENPP2, SQLE, SERPINA1, DLGAP5, MRPL20, PRIM1, FTO, HADHA, TAF9B, RBBP4, PLEKHF2,
GIMAP6, FGF13, HLA-DRA, HMGN2, LMNB1, DDX10, OLFM1, ANOS1, LIG1, RANBP1, RPA2, PSMD10, SLC26A3, SKP2, LTBP1, SLC14A1, KANSL2, ADIRF, MARCKSL1, ATF1, RCN2, LIPT1, PPA2, THYN1, AKAP7,
RAB40B, TMEM70, SORL1, NID1, FEN1, CD99, VRK1, IPO5, AURKA, RRM1, RRAS2, ADI1, POLR2L, SEPHS1, NDUFB6, APOM, RNASEH2A, G0S2, UBE2N, EFEMP1, SPAG16, OIP5, CCNA2, SAMSN1, PPAT,
CD93, CDC45, ALCAM, EPHA4, DDHD2, ENPEP, LYZ, CDK1, ABCC4, IFITM2, LSM1, TMEM168, TOP2A, UFL1, SPRY2, TIMM8B, RGS13, GINS2, TTK, LSM4, DDOST, CFH, LEPR, UBE2C, GLRX5,
PPP1R8, DTYMK, IGF1, NEIL3, PTGER4, ALDH1A2, MSH2, ERLIN2, LCP1, PPP2R3C, PPARG, DHCR7, BUB1, GANAB, HACD3, TPGS2, SET, BARD1, NDC80, CD302, PPIH, SERBP1, MCM3, PUS3, LDB2,
AKR7A2, FZD5, INSIG1, PARPBP, HNMT, AQP4, RNF138, PRDX4, SLBP, CTSZ, HIC2, SPRY1, TIMM17B, NPAS3, TFPI, FKBP1B, PCLAF, XRCC5, BAG4, CBX3, KCNJ15, ANAPC15, NPTX2, VBP1, SLC6A8,
LANCL1, FASTKD3, POLR2D, NCAPH, EPS8, TRAPPC4, ARHGDIB, METTL18, UBE2E1, POLR2G, CDKN3, NXT1, KIF18A, NES, NRGN, PSIP1, PBK, THAP12, COPS4, CTR9, C2CD5, LBR, B3GNT1, NR2F2, TDP1

Decreased expression (249):
LCN2, S100A8, PDZK1IP1, S100A9, KRT7, CXCL1, APOD, CRISP3, GREM1, CEACAM6, SLPI, NUPR1, MAP7, ATP6V1D, PERP, IKBKE, MVP, HMOX1, TFPI2, SERPINB2, TSPO, S100A7, MICAL1, CITED2, CD37,
IRS2, TM4SF1, IL32, CDKN1A, CXCL5, TCN1, BMP4, MINK1, CNPY3, NEAT1, ROBO1, PI3, CD55, MCOLN1, PKD1P1, STXBP2, COBL, SIK1, HLA-DQA1, KLK10, TNFSF10, MCM2, RHCG, ABCC1, MFAP5,
SPR, TYMP, GLS, TUBB6, DUSP1, GRB7, RRAGD, CFB, RABEP2, ACADVL, PLK2, ALDH1A1, TRIM16, ACTN4, TIMM22, AMOTL2, TLE5, HSPB8, FBXW12, NPIPA1, SPRR2B, UBE2L6, CHGB, CD4, CXCR4,
AP1G2, DGKA, TCF4, PROM1, PLOD2, MUC5B, KLK11, ZNF160, AQP3, ZC3H12A, IPO13, OSBPL10, EPHA2, RELB, RABAC1, KRT6A, ATP2A3, AZGP1, KLHL24, JUNB, KRT6B, PPP1R15A, SOD2, FOSB, TPD52L1,
CST1, AKAP9, XIC, SPATA20, GFPT2, HSPA2, SERPINB1, CLDN4, PIM1, PBXIP1, CALCOCO1, ARHGEF18, KLF6, STK10, LAMC2, EFNA1, CLIP2, PLCB4, RNF167, CEACAM5, H1-10, LYPD3, PILRB, CYFIP2, MAP7D1,
TNFRSF10B, ECM1, MAPKAPK2, TRANK1, INSM1, MBL2, LRRC8D, RRBP1, PMP22, GABARAPL1, CXCL8, S100A11, HSPA1A, WFDC1, COL9A2, MLXIP, TNFRSF1A, GTPBP2, CRYAB, SGK1, SERPINB4, YBX3, KRT16, NPC1, JAG1,
ALDH1A3, PLXNB2, LITAF, SPRR1B, PTPRK, CLCN7, PRUNE2, ARMCX1, PKD2, MYH9, ZKSCAN1, NOTCH2NLA, STATH, TNIP1, INAVA, ACAP1, P3H2, TMEM45A, ADGRE5, NRCAM, SFXN3, ALDH2, STX4, CUX1, SPRR1A,
NFKBIA, AKT3, ZNF721, FCGBP, ZDHHC11, ASS1, SNRNP70, PIK3CD, ATP8B1, NBEAL2, ZSWIM8, GBA1LP, CORO1A, POR, DUSP10, CCN2, RBPMS, NDRG1, FGF9, KLF4, CCND3, ORAI3, THBS3, BAG3, GOLGA8A,
DSP, CAPN3, ADM, ADGRG1, SLC4A2, TNFAIP3, ALOX5AP, HSPB1, DSG3, CSF3R, SERPINE2, PLEKHM1, SLC2A3, EPHX1, PNPLA6, SLC31A2, SLC2A6, AKR1B10, ATP6V0C, KRT81, GCNT3, FAM193B, LAIR1, MAPK8IP3, RTN2,
SPRR3, BCL11A, HACD1, LYST, BIRC7, PYGB, MAPKBP1, CDC42EP1, HERC6, ALDH3A1, PCDH9, TNFSF13, ETHE1, MAGEA3, BEX4, SORBS2, REXO2, RUNX3, KCNK3, FILIP1L, SQSTM1, PFKP, OGA, PCOLCE2

Link: https://ncbi.nlm.nih.gov/gene/1611
